SRRM2
Homo sapiens, Harmonizome dataset CM4AI KOLF21J CRISPRi Gene Perturbation Atlas

serine/arginine repetitive matrix 2.  (NCBI Entrez Gene Database, 23524)

Set type: gene perturbation
Association: gene-gene perturbation associations by differential expression of gene A following perturbation of gene B
Measurement: gene expression by RNA-seq

Increased expression (291):
ESR1, TRPC6, TRPC3, UNC5CL, ZFYVE19, ACOT6, SYBU, RPL3L, ZNF350, ZNF843, MYBPHL, VTCN1, ARHGEF38, TNFAIP3, PCDHGA6, LECT2, FBXL22, CFAP74, ZNF365, CYP2A13, AGA-DT, TTC29, ITIH4, H4C13, HMX2,
NPIPA7, FLACC1, FRMD1, SLC30A7, ZEB2, DRICH1, AZGP1, SULT1A3, UPB1, GFRA3, LYST, TMEM151A, PCDHGB3, ADAM33, SOX10, LRG1, GSTM2, RSPO2, SCNN1G, ASPA, SLC23A1, TRIM74, ATP8B4, TMEM82, SHD,
SH2D6, LGR5, MMP28, TP53TG5, HMX3, CHRNB4, SPTB, ARID5A, F2, CBY3, FABP12, H2BC10, RAPSN, ADAMTSL2, GLIS1, BAAT, OXTR, NLRP10, ARRDC2, ZNF324B, OR6A2, TTLL8, DNAH2, BTC, ADAMTSL4-AS2,
FDXACB1, VN1R1, PDF, NBPF10, DOK7, SPATA2L, SPATA22, SMTNL1, REP15, OSTN, UBE2QL1, HSH2D, STYXL2, GGTA1, MAP3K4-AS1, NPIPA6, H4C15, FYB2, CFAP299, CMKLR2, CBY2, CATSPERZ, DNAI7, NSG2, SMIM38,
LOC112694756, MS4A5, PXDC1, LBHD1, CEP104, NUCLEOLIN, OVGP1, LHCGR, ABCC2, C1orf162, GRHL3, COLEC10, RXFP1, KNG1, SPAM1, LOC124909439, SYNJ2, VCX3B, SPAG4, GSR, SPDYA, SH3TC1, ZNF25, SLC45A2, CYP3A4,
AXDND1, PCDHB13, PTPRQ, PCDHB14, SPINK6, EPX, UBXN10, MPZL2, ACE, CER1, P2RX7, ISL2, PMP2, KCNN4, PLA2G4B, PRPH, ALDH1L1, TECRL, ITGA10, ANKRD37, CELA2B, HSPB2, FCN3, SERPINI2, FRS3,
SSUH2, LYL1, APOH, DRD5, DRD3, MRAP, SLC47A2, AQP7, DPRX, GOLGA6A, EME2, GPR12, EFCAB9, PCDHGA1, FCER1G, IFITM5, HCK, TXNIP, WNT7A, RGS11, EXTL1, TCEANC, EMX2, MESP1, RNASEL,
GLB1L, GPRC6A, MROH2A, KLHL10, EFCAB12, C1orf105, ANAPC2, TNN, GPRASP1, ANGPTL4, LMX1A, FAM81B, NPM2, RASGRF1, CXorf58, MAFA, FXYD2, MAP1A, DBH, LAG3, SLC17A8, GRAP2, CYP2J2, PRSS38, GALNT15,
RTN4RL1, ANKRD53, SLC28A1, ADGRD2, CYP7B1, EPHA3, DND1, SDSL, HSD11B1, CTRB1, GREM2, USH2A, XIRP2, KRR1, SLC43A3, RNF113A, ARL17A, PURG, HNRNPH3, PRKAG1, ZNF235, ZCCHC17, LGR4, DDX60L, CCR10,
ALDH1L2, NPHP1, BCDIN3D, RECQL5, ARPC5L, ZNF639, CHUK, POLK, RALGDS, RPA1, PTPN5, ADGRE2, CS, RAD50, EIF2B3, OLFML3, MTIF3, TMEM67, SCO1, INAFM2, UXS1, RBMXL1, MARCHF5, MIA3, NSD1,
TPRN, CRK, MRS2, TTC39B, MT1E, AK9, ERCC6, URB1, GALNT2, PRUNE2, ALG1, PARD3, WDR13, HNRNPA3, GLE1, CSNK1A1, KRTDAP, MVB12B, HPRT1, BCAR1, FAN1, PGGT1B, NPAS3, TET2, SPECC1L,
PTPRK, RPL12, SERTAD2, RPL10, FBXO38, PLXDC2, DIPK2A, HIF1AN, DUS4L, LRP6, PRKAR1B, AVL9, MTHFS, RNF149, ZFP42, NFRKB

Decreased expression (159):
PRR16, ABCC8, LRRC3B, PDIA3, DACH1, ADO, ENOX1, ZNF420, RELB, PKN3, CCNE2, RAPGEFL1, DBT, WDR73, SAXO2, MMP11, TRPM3, SLC51A, PIP5KL1, TAF1A, SPDYE5, CYP51A1, NCDN, GUCY1B1, TEP1,
UBE2E2, TEAD3, CNRIP1, LCA5, PITPNM1, ZNF513, MTX2, ARL1, MRPL20, GALNT16, DAPK2, QRICH2, COMMD8, OLFML2B, MMAB, DTD1, EPB41L4A, MX2, LDLRAD4, MBD5, PKP2, LYSMD4, CHD4, NMNAT3, ST7L,
PPP1R18, VPS4A, LETM2, VSTM5, MXRA8, ZIC1, GAL3ST4, DPPA2, PIWIL2, SCN4A, IQCN, SAMD10, MGARP, WDR5B, PTGER3, TCEA3, KREMEN2, ZNF784, SYCE3, FCGBP, ZNF107, FAM156A, VIPAS39, MUC16, BEST1,
CSPG4, KLHL17, PFKFB1, SP100, FMO5, FKBP9, UCMA, TENT5C, LRATD1, ZFP57, RIBC1, PTCH2, WDSUB1, DENND6B, TMC8, CSNK2A2, ADH5, MECOM, ACTMAP, LCK, RRBP1, CCDC126, CLP1, RIF1, PRXL2A,
BEX4, FAM204A, C6orf132, MTCL3, BNIP3L, KLC4, PCNP, CREB5, SP110, DNAJC4, EVI5, PITPNB, IGSF9B, WARS2, FBXO48, R3HCC1, MAP7D2, EIF4A1, MPST, MBIP, TMEM74, HENMT1, NUP85, EPS15, DDX10,
ZNF770, CCDC6, SLC66A2, BPNT2, PPIP5K2, KCNK5, ZNF7, ATE1, FBN1, BAG3, MAP2K2, ATP6V0C, WHAMM, SMCR8, ASAH2B, LAMA3, UBA1, CWC15, ARPIN, TMEM214, CA13, H2BC11, MED11, METRNL, CD4,
DMAP1, NUDT10, PITPNM2, EFS, MXRA7, MMP25, PPP1CA, SPRY4, SMYD5
